# AF-10-QK79_1uM

Organism: Homo sapiens
Source: Harmonizome dataset NIBR DRUG-seq U2OS MoA Box Gene Expression Profiles
Set type: drug perturbation
Association: gene-drug perturbation associations by differential expression of gene following drug perturbation
Measurement: gene expression by RNA-seq

Dose=1uM, Baclofen, GABA(B) Agonists targeting GABBR1, GABBR2 (Novartis, 2284)

Increased expression (11):
RPL32, TIMM8B, ATP13A5, PPDPF, SNRPD2, IFI27L2, CKLF, MYL2, TNNT1, RPS28, CKLF-CMTM1

Decreased expression (22):
USP36, LDLRAP1, DHRS2, TRMT61A, PURA, SMPD4, TZMP1, C9orf40, WDTC1, YBX1, MNT, LYSMD2, ERV3-1, ICAM3, ELOVL6, KIF7, UBE2D3, FAM177A1, KLHL5, TLCD5, RAB18, PKD1

Link: https://pubchem.ncbi.nlm.nih.gov/compound/2284
